Gene set: 24hr gefitinib
Species: Rattus norvegicus
Database: Enrichr library TG GATES 2020
Set type: genes differentially expressed in rat or human cells and tissues after a compound
Resource: https://toxico.nibiohn.go.jp/english/

Genes (984):
Aadac, Abat, Abca5, Abca8a, Abcb1a, Abcb9, Abcc3, Abcc4, Abcc6, Abcc8, Abcc9, Abcd1, Abcg1, Abhd13, Abhd6, Ablim1, Ablim3, Abracl, Acad11, Acat2, Acbd6, Acmsd, Aco1, Acot1, Acot2,
Acot3, Acot4, Acsl5, Acsm3, Acss2, Adamts7, Adamts9, Adcy10, Adprm, Afp, Agmat, Agmo, Ago2, Agpat3, Ahctf1, Aig1, Aimp2, Ak4, Ak6, Akap1, Akr1b7, Akr1c1, Akt1s1, Aldh1a1, Aldh1b1,
Aldh4a1, Aldh5a1, Aldoa, AMD2, Angptl4, Ankh, Ankrd46, Ano7, Anpep, Anxa7, Dao, Aox1, Ap1ar, Apbb3, Apex1, Aqp8, Por, Arhgap11a, Arhgef19, Arhgef28, Arl4a, Arl6ip4, Arl8a, Armc9, Arpc1b,
Arsb, Asah1, Asl, Asns, Aspa, Aspm, Atf3, Atf4, Atf5, Atl2, Atosa, Atp2b2, Atp6v1b2, Atp6v1d, Aurka, Aurkb, Avpr1a, Bbox1, Bcl6b, Bet1l, Bfar, Birc5, Bkgd, Blm, Bmf,
Bnip3, Brcc3-ps7, Brd1, Brix1, Bst2, Btg2, Btg3, Bub1, Bub1b, C10h17orf58, C1h10orf143, C2cd2, C2h4orf33, C5h1orf210, C7h19orf25, C8h11orf52, Ca14, Ca3, Ca5a, Ca7, Cabcoco1, Cacna1f, Cacnb2, Carhsp1, Cars1,
Casp12, Cavin3, Cbll1, Ccdc125, Ccdc137, Ccdc86, Ccdc93, Ccl26, Ccna2, Ccnb1, Ccnb2, Ccng1, Cd163, Cd320, Cd83, Cdc20, Cdc50b, Cdca2, Cdca3, Cdk14, Cdkl2, Cdkn2aip, Cdkn3, Cds2, Cebpd,
Cebpg, Cebpz, Cela1, Cemip, Cenpf, Cenpk, Cenpw, Cgn, Chek1, Chmp1b, Cib2, Cidea, Cimap1b, Cipc, Cirbp, Cited2, Cks2, Clcn3, Clcn6, Cldn10, Cldn14, Clec10a, Clmb, Cln5, Cln8,
Colq, Cmtm6, Cmya5, Cnppd1, Coa7, Col4a3, Col6a3, Comp, Comtd1, Coq8a, Coro6, Cpsf2, Cpsf6, Cpt1a, Cpt1b, Cpt2, Crat, Creb3l3, Creg1, Crem, Crybg2, Csrp1, Csrp2, Cstb, Ctdp1,
Ctdspl, Cth, Ctps2, Ctsc, Ctsd, Ctsf, Ctsl, Cux2, Cwc22, Cxadr, Cxcl1, Cxcl10, Cxcl11, Cxcl12, Cxcl13, Cxcl9, Cyfip2, Cyp26b1, Cyp27a1, Cyp2a2, Cyp2d4, Cyp2f4, Cyp3a23-3a1, Cyp4a1, Cyp4a3,
Cyp4f1, Cyp4f6, Cyp51, Cystm1, Daam1, Dact2, Dcaf8, Ddc, Ddit3, Ddx18, Ddx19b, Ddx21, Decr1, Dedd2, Depdc1, Depdc1b, Dhrs3, Dhtkd1, Dhx58, Dimt1, Dio1, Dlgap1, Dlgap5, Dmtn, Dnajb1,
Dnajb9, Dnajc21, Dpp7, Dsc2, Dscc1, Dtwd2, Dusp1, Dusp5, Dynll2, Ebna1bp2, Ech1, Eci1, Ect2, Eeig2, Efna1, Egr1, Egr2, Ehbp1, Lbp, Ehhadh, Eif1a, Eif2ak3, Eif2b3, Eif3c, Eif4ebp1, Eif4ebp2,
Elapor1, Elovl1, Elovl2, Elovl5, Elovl6, Enc1, Enpp3, Entpd4, Epb41, Epb41l1, Epha2, Epha3, Eprs1, Erg28, Ergic1, Eri2, Erp29, Erp44, Esm1, Espl1, Ethe1, Ets2, F5, Faap20, Fabp4,
Fads2, Fam111a, Fam13a, Fam13b, Fam149a, Fam204a, Fam220a, Fam3c, Fam76a, Fam89a, Fasn, Fbxo30, Fbxo5, Fbxo6, Fdft1, Fdps, Fgf21, Fgr, Fkbp5, Flcn, Flna, Flvcr2, Fmo1, Fmo2, Fmo4,
Fmo5, Fn3k, Fndc4, Fnip1, Foxa3, Foxn2, Fsd1l, Fxr1, Gaa, Gadd45a, Gadd45b, Gadd45g, Gar1, Gas5, Gas6, Gbp7, Gcgr, Gckr, Gde1, Gdf15, Get4, Ghitm, Glcci1, Gldc, Glrx2,
Gls2, Glyatl2, Glyctk, GM20498, GM4961, Gmfb, Gnai3, Gnat1, Gnb5, Gnl2, Gnl3, Gnmt, Gnpda1, Gnptab, Golm1, Gpatch11, Gpatch4, Gpnmb, Gpr146, Gprc5c, Gpt2, Gpx2, Gramd2b, Greb1l, Gria3,
Grpel2, Gss, Gstm7, Gstp3, Gstt1, Gtf2h1, Gtpbp4, Gucy1b2, H2bc21, Hace1, Hacl1, Hadhb, Hagh, Hao1, Hao2, Hdc, Hdgf, Hdip1, Heatr1, Hectd2, Herpud1, Hes6, Hexb, Hey1, Hgd,
Higd1a, Hjv, Hlcs, Hmgcr, Hmgcs1, Hmmr, Hmox1, Hps6, Hrk, Hsd11b2, Hsd17b7, Hsdl1, Hsdl2, Hspb8, Hsph1, Hyal3, Iars1, Icam1, Id1, Idh2, Idi1, Ier3, Ier5, Ifi44, Ifi44l,
Ifrd1, Ift57, Igfals, Igtp, Il13ra2, Il1b, Il1r1, Impa2, Impact, Inhba, Inpp1, Irak1bp1, Irak3, Isg20, Islr, Itga6, Ivd, Iyd, Jmjd6, Jun, Jund, Kcnj15, Kctd5, Khk, Kiaa0040,
Kif18b, Kif20a, Kif20b, Kif21a, Kif22, Kif23, Kifc1, Kifc2, KIS2, Klf10, Klf11, Klf6, Klhl21, Klhl7, Kmo, Knstrn, Krt19, Kti12, Kyat1, Kynu, L3hypdh, Lactb2, Lamtor3, Lcmt1, Lcn2,
Ldaf1, Cdk1, Ldhd, Lepr, Lgals1, Lgals2, Lgals3, Lgals3bp, Lgals9, Limk2, Lims2, Lmnb1, LOC100366216, LOC100910558, LOC100912031, LOC100912602, LOC100912606, LOC102549203, LOC102549726, LOC102550246, LOC102550606, LOC102550824, LOC102552343, LOC102552369, LOC102553917,
LOC134484068, LOC684841, Lox, Loxl1, Lpcat3, Lpl, Lrat, Lrp3, Lrp5, Lrrfip1, Lrrn4, Lrtm2, Lss, Lto1, Lysmd2, Lyst, Mad2l1, Mafg, Maob, Map2k6, Map4k4, Map7d1, Mapk9, Mapkapk3, Mat2a,
Mcpt1, Mdh1, Mdm2, Mdp1, Me1, Mef2d, Meox2, Mex3b, Mex3c, Mex3d, Mgat4b, Mgst3, Micu1, Miga2, Mims2, Mindy2, MINUTE, Miox, Mki67, Mmd2, Mpg, Mpst, Mreg, Msmo1, Msra,
Mterf2, Mthfr, Mtmr11, Mtss1, Mvd, Mvk, Mx1, Myh10, Myl9, Myo18a, Myo5b, Myorg, Nab1, Nampt, Nap1l1, Nat8f4, Nbn, Ncam1, Ncaph, Ncdn, Nceh1, NCR3-PS, Ndc1, Ndrg2, Ndufaf4,
Nectin2, Nfe2, Nfib, Nhsl3, Nip7, Nkiras1, Nmd3, Nme1, Nol8, Nolc1, Nox4, Npas2, Nr0b2, Nr1d1, Nr1d2, Nr2c1, Nr4a3, Nrbp2, Nrep, Nrg1, Nsmce3, Ntmt1, Nucb2, Nudt16, Nuf2,
Nufip2, Nup153, Nupr1, Nusap1, Ociad2, Olfml2b, Olr59, Onecut1, Orc3, Otc, Otud1, Pabpc1l2a, Pabpc4, Pafah1b3, Pak1ip1, Pank1, Pank2, Papola, Paqr7, Parp9, Parpbp, Parvg, Pcbp2, Pcbp4, Pclaf,
Pcsk9, Pdcd11, Pdcd2l, Pdgfrb, Pdk4, Pdp2, Pelo, Pex11a, Pex19, Pgrmc2, Pgs1, Phgdh, Phkb, Phtf1, Pik3c2g, Pip4p2, Pklr, Pkp2, Pla1a, Pla2g12a, Pla2g15, Plaur, Pld1, Plekha1, Plin3,
Plk2, Plpp2, Plscr1, Plxnb1, Pmepa1, Pmm1, Pmvk, Pnkd, Pnpla3, Pnpla8, Polr1b, Polr1e, Polr1f, Popdc2, Ppa1, Ppan, Ppcs, Ppih, Ppil4, Ppp1r14a, Ppp2ca, Ppp2r1b, Ppp2r2d, Ppp3r1, Pprc1,
Prc1, Prcd, Preb, Prelid2, Prkaa1, Prkaca, Prkx, Prlr, Prmt3, Prss23, Prtg, Psma7, Psmb9, Pter, Ptpn21, Ptprd, Ptprf, Ptprk, Pttg1, Pus3, Pvr, Pxmp4, Pygl, Qdpr, Qpct,
Qtrt1, R3hdm2, Rab21, Rab30, Rab38, Rab6a, Rab9a, Racgap1, Rad17, Rarres1, Rasd1, Rb1, Rbfa, Rbm19, Rbm34, Rbp7, Rcan1, Rcor3, Rdh5, Rfc4, Rgs4, Rhob, Rhof, Rhpn2, Rif1,
Riok1, Riok2, Riox1, Ripk2, Rnasel, Rnf145, Rpa1, Rpia, Rpp40, Rprm, Rragc, Rragd, Rrm1, Rrp12, Rrp15, Rrp1b, Rrs1, RT1-Ba, RT1-S3, Rtp3, Sack1d, Sall1, Samd4b, Samd9l2, Sanbr,
Sap30l, Sardh, Sars1, Sat2, Sc5d, Scap, Scarb2, Scd, Sdad1, Sdc1, Sdf2l1, Sdr42e1, Sds, Sdsl, Secisbp2l, Serpinh1, Sesn2, Sez6, Sh3bp5l, Shcbp1, Shq1, Siae, Siah1, Sik2, Slc10a2,
Slc13a2, Slc13a4, Slc17a1, Slc17a3, Slc17a4, Slc17a5, Slc1a4, Slc20a1, Slc22a30, Slc22a5, Slc22a8, Slc23a2, Slc25a20, Slc25a23, Slc25a42, Slc25a48, Slc26a1, Slc27a5, Slc29a1, Slc2a5, Slc30a7, Slc34a2, Slc35e3, Slc35f6, Slc3a2,
Slc45a3, Slc45a4, Slc46a1, Slc49a4, Slc4a4, Slc6a6, Slc6a9, Slc7a1, Slc7a5, Slco1a6, Slfn3, Smad5, Smim24, Smim26, Smtn, Snap29, Snn, Snrnp25, Snx10, Snx18, Xdh, Sorl1, Sowahb, Sox17, Sox4,
Spag9, Spc24, Spc25, Spic, Spink1, Spon2, Spsb4, Sptlc1, Sqle, Srrm2, Srxn1, St8sia3, Stac3, Stard13, Stard4, Stat3, Steap3, Stk24, Stk40, Stx3, Sulf2, Sult1c3, Dst, Sult2a6, Sumf1,
Sun2, Synpo, Taf1d, Taf4b, Tatdn2, Tbc1d15, Tbc1d31, Tbcc, Tbcel, Tbrg4, Tcea3, Tcf19, TCPM1, Tfap4, Tfe3, Them4, Thg1l, Thnsl1, Ticam1, Timeless, Timm17a, Timm8a1, Timp3, Tk1, Tkfc,
Tlcd1, Tm7sf2, Tma16, Tmbim7, Tmed5, Tmem14c, Tmem161b, Tmem176a, Tmem185b, Tmem252, Tmem38b, Tmem50b, Tmem86a, Tnfaip2, Tnfrsf12a, Tnfrsf1a, Tnfsf13, Tnk2, Tns2, Tollip, Tom1l2, Tomm20, Top2a, Topbp1, Tor3a,
Tppp, TPRGL, Traf1, Trak2, Trib3, Trim24, TRIM34B, Trim5, Trim65, Trmt6, Trmt61a, Trub1, Tsc22d1, Tsc22d2, Tsc22d3, Tspan6, Tspyl2, Tsx, Ttc36, Ttc9c, Ttk, Ttpal, Tubb5, Txnrd1, Uap1l1,
Uba7, Ubd, Ube2c, Ube2g2, Ube2t, Ugcg, Ugp2, Urb1, Usp18, Utp15, Utp18, Utp20, Utp25, Vbp1, Vegfb, Vnn1, Vps26b, Vwa8, Wasf1, Wasl, Wdr12, Wdr3, Wdr43, Wdr46, Wdr75,
Wfdc21, Whamm, Wtap, Wwc1, Wwp2, Xkr8, Xpnpep2, Xpot, Yars1, Yipf2, Ypel3, Zbtb21, Zbtb34, Zc3h13, Zcrb1, Zdhhc2, Zfand2a, Zfand2b, Zfand5, Zfas1, Zfp36l2, Zfp568, Zfp593, Zfp598, Zfp618,
Zfp639, Zfp654, ZFP750, Zfp770, Znrd2, Zrsr2-ps1, Zscan5b, Zwint
